Organism: Homo sapiens
Source: Enrichr library LINCS L1000 Chem Pert
Set type: genes differentially expressed after treatment with a drug or compound
Resource: https://clue.io/

Up-regulated or higher (17):
ACTL7A, ARHGAP28, ASRGL1, CCNC, CLEC16A, CNTN1, CYP51A1, DUSP22, EID1, FGF14, HDGFL3, IGFALS, KLK10, PGRMC1, PTPN6, SMYD3, TRPM3

Down-regulated or lower (20):
ABCE1, ALG12, ALMS1, ANKRD12, AQP1, ARL6IP4, ATG3, BAIAP2, CACNB1, CAPG, CD81, CLCN7, DBH, DCP1A, ENDOU, LINC01565, MAPKBP1, NIPSNAP1, REX1BD, TUBB6

Gene list: CPC008 A375 6H-BRD-K00366212-10.0
